Set: UBQLN4
Organism: Homo sapiens
Source: Harmonizome dataset CM4AI KOLF21J CRISPRi Gene Perturbation Atlas
Set type: gene perturbation
Association: gene-gene perturbation associations by differential expression of gene A following perturbation of gene B
Measurement: gene expression by RNA-seq
ubiquilin 4.  (NCBI Entrez Gene Database, 56893)

Increased expression (239):
EDN3 PROC SPDYC LOC124903233 SCGN B3GALT2 GJB1 LURAP1L MOV10L1 PXT1 ENPP6 PTK6 SLC28A2 ADGRG3 IL1R1 GPR85 PBOV1 HSPB9 MMP12 SI GOLGA8R C17orf78 SPMIP10 SSMEM1 MYBPHL
SLC6A4 TMEM191B GJA10 SLC5A1 BSND MGAM2 RAX PCDHB7 SLC35G6 DPEP2 MBLAC1 GABRA1 ZNF324B GRIN2C PTGS2 ABCA4 HIC1 CHRNA10 PMCH CCDC89 PCDHGA11 SPAG6 ATOH7 TAS2R1 C19orf67
ANKRD34A CXCL2 TPSD1 LCN12 UMODL1 TMEM121 NPIPA3 METTL21C SPMIP1 CAVIN2 ALDOB ROPN1L OPRM1 BEND2 MYH7 SAG OR52E4 OR51M1 LOC112694756 CCN5 CALHM5 DRC5 LY6S SSU72L2 CIMIP7
PNMA8C OOSP4A ACP4 CLEC20A PCARE LY6H IMPG2 CLEC3A PCDHB11 NKX2-4 PCDHA2 LIPJ P2RY2 ATP6V1B1 PLVAP TMPRSS11A HPR AMHR2 ULBP1 GATA3 PABPC1L2A PGA5 SAA4 PLB1 PGLYRP1
TATDN1 CDKN2C APOBEC1 FOLR1 CLEC7A ADGRF4 KRTAP20-3 CTAGE15 SPANXC DAND5 POTEF HHATL CYP2A6 NIPAL4 MLC1 SPMAP2L ISLR ADGRF1 DBX2 OR4D10 TIGIT FIGLA PRSS55 ACBD5 DMTN
TP53AIP1 GNA15 C11orf96 KCNK4 RGS13 CHRFAM7A ACCSL IL19 HRCT1 MMP10 IL37 NR5A1 LHX2 TSPAN19 OR14A2 PLA2G2C IL26 SYT5 SLC18A3 GCNT3 MSMB DBH CLCA1 PGM5 TEX35
PTPN22 PSMA8 MTCP1 ITGB7 SLCO1C1 ITGB3 TGM3 KLK3 KRT13 HTR4 ITPKB PSORS1C2 TUBA8 KATNIP TPCN1 VANGL2 CRACDL CALM2 ARMCX2 HOGA1 ARID3A EIF3J BACH1 MOB1A OSTM1
DDAH2 IDNK MCTP1 KIF1A NUMA1 GNL3 DDHD2 VPS26B TXNDC5 MAP3K4-AS1 IRX4 CHRNA9 H4C12 COQ10A AP1G1 RALGPS1 SSR3 KLF6 HECW1 ZDHHC22 E2F6 CKB PCMT1 DPY30 MAGIX
PSMA3 PRTG MGAT1 SLC25A46 NPHP3 JUNB NSMCE3 TMED5 COX6A1 SHARPIN DNAJC30 DUSP6 VIRMA CLK2 SF3B5 RBX1 MIS18A KIF20A ANXA5 TMEM63C PRPF6 ALG2 HSD17B1 NOD2 PARPBP
ANKRD23 ZBTB40 UHRF1 KIF11 HMGN2 CACYBP HMGXB3 MYCBP2 GPR176 USP21 ARMC10 HECTD2 TMUB1 PDCD6

Decreased expression (117):
- TNFAIP3 (TNF alpha induced protein 3)
- LOXHD1 (lipoxygenase homology PLAT domains 1)
- PLA2G2A (phospholipase A2 group IIA)
- LHX6 (LIM homeobox 6)
- DISP2 (dispatched RND transporter family member 2)
- GLRA1 (glycine receptor alpha 1)
- OR56A1 (olfactory receptor family 56 subfamily A member 1)
- ATP8B3 (ATPase phospholipid transporting 8B3)
- DCAF5 (DDB1 and CUL4 associated factor 5)
- RASA4B (RAS p21 protein activator 4B)
- GLOD5 (glyoxalase domain containing 5)
- SCG2 (secretogranin II)
- C6orf58 (chromosome 6 open reading frame 58)
- DNAJB13 (DnaJ heat shock protein family (Hsp40) member B13)
- FNDC7 (fibronectin type III domain containing 7)
- CTF1 (cardiotrophin 1)
- SPTBN5 (spectrin beta, non-erythrocytic 5)
- NRROS (negative regulator of reactive oxygen species)
- KRT17 (keratin 17)
- CD177 (CD177 molecule)
- COL15A1 (collagen type XV alpha 1 chain)
- PODNL1 (podocan like 1)
- ASCL3 (achaete-scute family bHLH transcription factor 3)
- LVRN (laeverin)
- DRD3 (dopamine receptor D3)
- DRD2 (dopamine receptor D2)
- FAIM2 (Fas apoptotic inhibitory molecule 2)
- TSPAN16 (tetraspanin 16)
- PFN4 (profilin family member 4)
- POU2F3 (POU class 2 homeobox 3)
- OR4D1 (olfactory receptor family 4 subfamily D member 1)
- MPPED1 (metallophosphoesterase domain containing 1)
- LTB (lymphotoxin beta)
- CLDN5 (claudin 5)
- DNAAF19 (dynein axonemal assembly factor 19)
- EMILIN1 (elastin microfibril interfacer 1)
- ZFP92 (ZFP92 zinc finger protein)
- SH3KBP1 (SH3 domain containing kinase binding protein 1)
- CORO2A (coronin 2A)
- CD36 (CD36 molecule (CD36 blood group))
- H4C13 (H4 clustered histone 13)
- FA2H (fatty acid 2-hydroxylase)
- NGEF (neuronal guanine nucleotide exchange factor)
- JARID2 (jumonji and AT-rich interaction domain containing 2)
- CD63 (CD63 molecule)
- BTBD2 (BTB domain containing 2)
- CA10 (carbonic anhydrase 10 (inactive))
- METTL15 (methyltransferase 15, mitochondrial 12S rRNA N4-cytidine)
- CACNA1A (calcium voltage-gated channel subunit alpha1 A)
- SERPINE2 (serpin family E member 2)
- C5orf58 (chromosome 5 open reading frame 58)
- RFC1 (replication factor C subunit 1)
- STC2 (stanniocalcin 2)
- LRP5 (LDL receptor related protein 5)
- DHX8 (DEAH-box helicase 8)
- SLC25A28 (solute carrier family 25 member 28)
- TMEM219 (transmembrane protein 219)
- ELMOD3 (ELMO domain containing 3)
- TTC7B (tetratricopeptide repeat domain 7B)
- SORBS1 (sorbin and SH3 domain containing 1)
- TRIM23 (tripartite motif containing 23)
- NRP2 (neuropilin 2)
- NDUFAF1 (NADH:ubiquinone oxidoreductase complex assembly factor 1)
- AP5B1 (adaptor related protein complex 5 subunit beta 1)
- NSMCE2 (NSE2 SUMO ligase component of SMC5/6 complex)
- SMIM47 (small integral membrane protein 47)
- IPO13 (importin 13)
- OTUD4 (OTU deubiquitinase 4)
- ADRA2A (adrenoceptor alpha 2A)
- SBK2 (SH3 domain binding kinase family member 2)
- COL9A2 (collagen type IX alpha 2 chain)
- SHOX (SHOX homeobox)
- MDGA1 (MAM domain containing glycosylphosphatidylinositol anchor 1)
- RGPD5 (RANBP2 like and GRIP domain containing 5)
- CD86 (CD86 molecule)
- SYTL5 (synaptotagmin like 5)
- FLVCR2 (FLVCR choline and putative heme transporter 2)
- EHBP1 (EH domain binding protein 1)
- MOK (MOK protein kinase)
- ABCC2 (ATP binding cassette subfamily C member 2)
- TGS1 (trimethylguanosine synthase 1)
- MNMIP1 (manchette microtubule inner protein 1)
- PLD1 (phospholipase D1)
- RAB11FIP2 (RAB11 family interacting protein 2)
- JMJD6 (jumonji domain containing 6, arginine demethylase and lysine hydroxylase)
- BATF2 (basic leucine zipper ATF-like transcription factor 2)
- CA4 (carbonic anhydrase 4)
- FMN1 (formin 1)
- SH2D4B (SH2 domain containing 4B)
- B3GAT2 (beta-1,3-glucuronyltransferase 2)
- RANGAP1 (Ran GTPase activating protein 1)
- EXD2 (exonuclease 3'-5' domain containing 2)
- IL34 (interleukin 34)
- IDO1 (indoleamine 2,3-dioxygenase 1)
- ABCG2 (ATP binding cassette subfamily G member 2 (JR blood group))
- RTP1 (receptor transporter protein 1)
- ASIC1 (acid sensing ion channel subunit 1)
- NEBL (nebulette)
- METTL16 (methyltransferase 16, RNA N6-adenosine)
- PMM2 (phosphomannomutase 2)
- SOX21 (SRY-box transcription factor 21)
- CHTF18 (chromosome transmission fidelity factor 18)
- UBQLN4 (ubiquilin 4)
- SLC16A12 (solute carrier family 16 member 12)
- ASPH (aspartate beta-hydroxylase)
- PIR (pirin)
- NUDT13 (nudix hydrolase 13)
- MIB1 (MIB E3 ubiquitin protein ligase 1)
- DSTYK (dual serine/threonine and tyrosine protein kinase)
- FAM117B (family with sequence similarity 117 member B)
- DHX9 (DExH-box helicase 9)
- EYA2 (EYA transcriptional coactivator and phosphatase 2)
- GRK2 (G protein-coupled receptor kinase 2)
- EIF2B3 (eukaryotic translation initiation factor 2B subunit gamma)
- CFAP298 (cilia and flagella associated protein 298)
- RETSAT (retinol saturase)
- PEX7 (peroxisomal biogenesis factor 7)
